LJP009 A549 24H-KIN001-127-10
Homo sapiens, Enrichr library LINCS L1000 Chem Pert

Set type: genes differentially expressed after treatment with a drug or compound
Resource: https://clue.io/

Up-regulated or higher (31):
- ACAT2 (acetyl-CoA acetyltransferase 2)
- AGTR1 (angiotensin II receptor type 1)
- ALDOC (aldolase, fructose-bisphosphate C)
- CUTA (cutA divalent cation tolerance homolog)
- DHCR24 (24-dehydrocholesterol reductase)
- DHCR7 (7-dehydrocholesterol reductase)
- DUSP4 (dual specificity phosphatase 4)
- EBP (EBP cholestenol delta-isomerase)
- ERG28 (ergosterol biosynthesis 28 homolog)
- FASN (fatty acid synthase)
- FDFT1 (farnesyl-diphosphate farnesyltransferase 1)
- FDPS (farnesyl diphosphate synthase)
- GRN (granulin precursor)
- HMGCR (3-hydroxy-3-methylglutaryl-CoA reductase)
- IDI1 (isopentenyl-diphosphate delta isomerase 1)
- INSIG1 (insulin induced gene 1)
- IRS2 (insulin receptor substrate 2)
- LSS (lanosterol synthase)
- MSMO1 (methylsterol monooxygenase 1)
- NSDHL (NAD(P) dependent 3-beta-hydroxysteroid dehydrogenase NSDHL)
- P4HTM (prolyl 4-hydroxylase, transmembrane)
- QPRT (quinolinate phosphoribosyltransferase)
- RAP1GAP (RAP1 GTPase activating protein)
- SC5D (sterol-C5-desaturase)
- SCD (stearoyl-CoA desaturase)
- SLC2A6 (solute carrier family 2 member 6)
- SQLE (squalene epoxidase)
- SREBF2 (sterol regulatory element binding transcription factor 2)
- TIPARP (TCDD inducible poly(ADP-ribose) polymerase)
- TM7SF2 (transmembrane 7 superfamily member 2)
- TMEM97 (transmembrane protein 97)

Down-regulated or lower (14):
- AKAP12 (A-kinase anchoring protein 12)
- CCL2 (C-C motif chemokine ligand 2)
- COL1A2 (collagen type I alpha 2 chain)
- COL3A1 (collagen type III alpha 1 chain)
- CXCL8 (C-X-C motif chemokine ligand 8)
- IDO1 (indoleamine 2,3-dioxygenase 1)
- IGFBP3 (insulin like growth factor binding protein 3)
- LYZ (lysozyme)
- MYCBP (MYC binding protein)
- PLBD1 (phospholipase B domain containing 1)
- RGS5 (regulator of G protein signaling 5)
- SLC35F2 (solute carrier family 35 member F2)
- SLC7A11 (solute carrier family 7 member 11)
- UAP1 (UDP-N-acetylglucosamine pyrophosphorylase 1)
